Flavoxate-1255 mg/kg in CMC-Rat-Heart-3d
Rattus norvegicus, Enrichr library DrugMatrix

Set type: genes differentially expressed in rat or human cells and tissues after a compound
Resource: https://ntp.niehs.nih.gov/drugmatrix/

Up-regulated or higher (285):
Tceal9, LOC120101643, Snw1, Dram2, Ndufb7, Nlgn2, Kmt2b, Snn, Cyp4b1, Pdcd6, Id3, Bola1, Uqcrh, Selenop, Cdv3l1, Usp2, Atp5f1a, Rps17, Klf15, Acads, Araf, Dlc1, Pck1, Nfe2l2, Mrpl42,
Nit2, Coq3, Herpud1, Nudt4, Slc6a8, Ndufs6, Tgoln2, Chkb, Lyz2, Bud31, Klf4, Cyyr1, Ltap1, Slc25a20, Ifngr1, Lrg1, Rps6, Ddc, Polr2f, Pln, Sorbs2, Trak2, Scn1b, Git1, Gpihbp1,
Mtus1, Ccng1, Pmpca, Pdlim3, Tsc22d3, Fhl1, Prodh1, Gsta3, Nme2, Klf6, Txn1, Ifrd1, Cox8b, Fh, Qki, Klc1, Atp5mc3, Aoc3, Slc2a4, Adora3, Sln, Son, Slc16a1, Hrg, Atp5pb,
Junb, Man1c1, Kcnt1, Glod5, Prdx1, Gyg1, Kcna2, Hadhb, Hspb6, Lrp1, Ndufa10l1, Ldaf1, Csrp3, Cs, Pnpla2, Csnk1d, Mavs, Hspa8, Xirp1, Cpt1b, Hipk2, Hnrnpm, Nol3, Perp, Mif,
Gbe1, Slc29a1, Srsf5, Pecr, Tnnt2, Ndufs2, Bzw2, Psma6, Rpl32, Furin, Idh3g, Atf3, Vps51, Tmod1, Dsp, Phlda1, Rps19, Jun, Tob2, Pabir1, Tpm1, Ivns1abp, Vps25, Dhdds, Lamp1,
Tacr1, Txnip, Asic3, Lgals3, Kdelr1, Ctsd, Rnase4, Fam76a, Sulf2, Jam2, Rpl35a, Tmem82, Cryab, Clu, Slc4a1ap, Snx2, Chchd3, Ndrg4, Jade1, Ckm, Osgin1, Acox1, Zfp36, Fhl2, Acss2,
Gclc, Cd63, Ghdc, Fcgrt, Eif3h, Bhlhe41, Hspb8, Got2, F3, Adprhl1, Ugp2, Txlnb, Nudt7, Nr1h2, Acacb, Nqo1, Fbln2, Pde4dip, Ephx1, Pccb, Use1, Cd36, Fabp4, Map2k5, Pdk1,
Tbca, Nr1d2, Tsc22d1, Enc1, Cpt2, Lyve1, Trim72, Glul, Mmp14, Tpt1, Slc4a3, Cycs, Optn, Nnt, Apoe, Etfb, Rrad, Id1, Rgs2, Bri3, Eif4a1, Os9, Sec31a, Fmc1, Sesn1,
Lmod2, Gtf2h5, Mgst1, Alas1, Cebpd, Pgrmc2, Mybpc3, Pcca, Dgat2, Luc7l2, Mfn1, Rpl29, Psmb7, Pbld1, Sorbs1, Dcxr, Snx33, Bag3, Tmed2, Lypla1, Rsl1d1, Prdx2, Klhl41, Sik1, Atp5po,
Btg2, C1qc, Sox17, Abra, Clic5, Cox17, Fam111a, Fam162a, Bag1, Psmb4, Gstp1, Myh9, Egr1, Sult1a1, Lamb2, Adamts1, Fos, Crat, Retreg1, Ttc7b, Sod1, Cox5a, Popdc2, Acat1, Sptbn1,
Zfp638, Rere, Depp1, Nedd4, Arhgdib, Penk, Rps3a, Ccn2, Prkar1a, Ybx1, Ptp4a3, Sparcl1, Ldhb, Gfpt2, Retsat, Atp5f1c, Obscn, Dapk1, Pdk2, Wbp2, Cct2, Hspb7, Ndufa5, Tmem50b, Plaat3,
Tcp1, Gpc1, Per1, Atp5mf, Gclm, Hdac5, Ptgr1, Sdcbp, Fth1, Mmp2

Down-regulated or lower (315):
Pgap6, Actl6a, Mrps7, Echdc1, Ndufb8, Efr3a, Arl2bp, Egln3, Tpm4, Ak3, Tubb4b, Rnps1, Rtn2, Acta1, Ahdc1, Nap1l4, Rraga, Wdr13, Scp2, Wls, Rack1, Ybx3, Pgam1, Prkar2a, Atp5f1d,
Pts, Ldhal1, Tomm22, Canx, Sh3bgr, Col5a3, Tsc22d4, Dyrk2, Itgb1bp2, Tfrc, Zbtb7a, Agrn, Atp5mc1, Sumo3, Hmgn1, Mrpl4, Ndufa3, Cavin3, Rnpep, Prc1, Alas2, Ddit4l, Tpm2, Ece1, Rtl8a,
Cspg4, Rpl10a, Pcolce, Rcan2, Dcn, Eln, Ctbp1, Calm3, Tmem80, Kat2b, Hspb3, Immt, Hhatl, Map2k1, Col2a1, Cox10, Timm21, Calm2, Higd2a, Ucp1, Atp5mc2, Dhrs7c, Mrpl28, Rhot1, Slc38a2,
Pitpnb, Btbd1, Tmem14c, Swi5, Acy1, Hspe1, Cops9, Habp4, Mrps30, Fbln5, Smap2, Esd, Dock9, Hopx, Myl3, Tagln2, Cox18, Akr1a1, Uqcrc2, Sdhd, Stat3, Auh, Ube2z, Pip5k1c, Fuom,
Palm2akap2, Pdp1, Eef1b2, Psma2, Gnb1, Col5a1, Maf1, Myadm, Wdr1, Cav1, Ciapin1, Rpl10, Lypla2, Cdipt, Stmn1, Ltbp4, S100a16, Samm50, Nfib, Vim, Flna, Htra1, Csde1, Ube2j2, Ehd4,
Khk, Rps8, Mef2a, Akt1, Dennd5a, Fkbp1a, Nrep, Rab11a, Tmem134, Itm2c, Dot1l, Ssr2, Septin4, Wdr83os, Rnf10, G0s2, Tle5, Tsen34, Mpc1, Sub1, Psme1, Hrc, Arid2, Ndufb11, RT1-DMb,
Rpp14, Rangrf, Pfdn1, Prr13, Spink8, Snrnp27, Acadl, Ca2, Larp7, Tubb5, Mlip, Rpl12, Cdc50a, Lynx1, Tigar, Phb2, Cox7a2l, Ndufb5, Atp1b1, Coa5, Zeb1, Sert1, Tmcc2, Ppfibp1, Hcfc1r1,
Timm8a1, Mgp, Rnf114, Mmp15, Inha, Pdlim1, Ldha, Hacd1, Hip1r, Anxa5, Casq1, Mrps24, Arhgap21, Acaa2, Plpp3, Myo1b, Mrpl16, Enpep, Dnpep, Col4a5, Col6a3, Ccnd2, Adam15, Pkp2, Hmga2,
Ptgr2, Tmem147, Dpp7, Ppp2ca, Vdac3, Trappc2, Vegfa, Cdkn1a, Bmal1, Cox6a2, Bpnt1, Zfp330, Nid2, Rbis, Cd74, Tns1, Tuba1b, Lgals3bp, Casq2, Serbp1, Sec11a, Irf7, Kgd4, Cidea, C1qbp,
Dst, Fbxo9, Bpgm, Ppa1, Lrpprc, Doc2g, Lage3, Sparc, Acsl1, Tmem126a, Fitm1, Cisd1, Pkig, Rpl39, Rarres2, Jtb, Pitpnm1, Pcsk6, Emc10, Ndufb10, Tspan3, Ca3, LOC100910558, Psmd11, Apln,
Actn2, Bckdhb, Hspa5, Ube2b, Mrps9, Uba2, Fermt2, Pgk1, Ap1s2, Slc25a4, Ndufaf8, Lamp2, Ppp1r14c, Tmem38a, Mrps14, Fads3, Sod2, Mrfap1, Ndufaf3, St3gal6, Pole4, Psme2, Dusp7, Slc25a36, Rps20,
Mfn2, Selenow, Rhoc, Ppif, Ddi2, Paqr6, Gnpat, Usp5, Fundc1, Hk1, Serf2, Tppp3, Micos10, Hadh, RT1-Da, Clns1a, Ehd2, Lsm5, Mfap5, Uqcc2, Smad5, Mbd3, Ucp2, Bola3, Rpl6,
LOC690109, Cdc42, Dynll1, Mrpl17, Htra3, Wsb2, Igfbp5, Kank1, Gadd45a, Mogs, Tmem65, Hbs1l, Hmgb1, Sf3b2, Prph
